Organism: Homo sapiens
Source: Enrichr library LINCS L1000 Chem Pert
Set type: genes differentially expressed after treatment with a drug or compound
Resource: https://clue.io/

Up-regulated or higher (15):
- BHLHE40 (basic helix-loop-helix family member e40)
- ALG12 (ALG12 alpha-1,6-mannosyltransferase)
- APOE (apolipoprotein E)
- IGHM (immunoglobulin heavy constant mu)
- NSDHL (NAD(P) dependent 3-beta-hydroxysteroid dehydrogenase NSDHL)
- CALY (calcyon neuron specific vesicular protein)
- MAPRE3 (microtubule associated protein RP/EB family member 3)
- ZNF83 (zinc finger protein 83)
- ZNF821 (zinc finger protein 821)
- WFDC8 (WAP four-disulfide core domain 8)
- COL14A1 (collagen type XIV alpha 1 chain)
- APEH (acylaminoacyl-peptide hydrolase)
- MTHFD2 (methylenetetrahydrofolate dehydrogenase (NADP+ dependent) 2, methenyltetrahydrofolate cyclohydrolase)
- TBC1D1 (TBC1 domain family member 1)
- ZWINT (ZW10 interacting kinetochore protein)

Down-regulated or lower (17):
ABCG1, AMDHD2, ANKRA2, BTC, BTF3, CASKIN2, CCNC, CMKLR1, DKFZP434A062, DRD3, EPHA3, ME2, SSBP2, TENT4A, TSPAN3, XBP1, ZBTB3

Gene list: CPC006 HA1E 24H-BRD-K89692698-160.0
